Organism: Homo sapiens
Source: Harmonizome dataset LINCS L1000 CMAP CRISPR Knockout Consensus Signatures
Set type: gene perturbation
Association: gene-gene associations by differential expression of gene A following perturbation of gene B
Measurement: gene expression by L1000 assay

Increased expression (249):
POSTN, MET, ANPEP, SPINK1, STC2, ALB, SERPINA1, CHP1, KRT18, DIPK1A, AKR1C3, AREG, MAGEA3, KRT19, PLPP3, CDH1, TMEM176B, LGALS4, TUBB2B, ARG2, FADS3, AZGP1, GOLM1, LGALS3BP, AUTS2,
TRIB3, ADI1, TENM3, CP, SCGB2A1, LAMB3, APOB, POLR2D, EPCAM, ALDH1A1, AGT, PFKFB3, INHBB, AKR1C2, PCDH9, FGG, EZR, GPC3, SGCE, EGFL6, TP53BP2, TMEM176A, CBX1, EXT1, S100A10,
GSTA1, ORM1, NIT1, NNMT, PTN, PELI1, C3, P2RX5, ABCC3, PDZK1, APOH, APOC3, CPM, SC5D, KLF4, VEGFC, UXT, SSR3, UCHL1, CES1, CD81, PRAME, ASS1, VEGFA, SIRT3,
BACH2, WDR45, HMGCS2, SOX11, CHI3L1, TIMP1, HEY1, PELO, MECOM, S100A4, BTF3P11, CNN3, HCP5, MSMB, GSDMB, AKR1C1, PCOLCE, ABAT, TPD52L1, SCD, FGA, CEBPG, MPPED2, CRP, MXRA7,
ZNF395, PHLDA2, PRKD3, DYNLRB1, APOA1, SYNE3, RUNX1T1, STXBP6, FGF9, EPS8L2, SHC1, TSPAN8, PCOLCE2, ISG20, MARCHF6, ATP1A2, SMARCC2, APOLD1, FOLR1, TSPYL5, LETMD1, GRAMD2B, VCAN, RRAS2, PEG10,
STK24, RB1, DDX41, UGT8, TOX, IL6, GNAS, WDR13, EPB41L4B, GRB7, MPC1, RHOBTB3, ALOX5, GBP1, SH3TC1, AKR1B1, BHMT2, PFDN2, ACAA2, IFI6, GABRE, TRIP6, DSP, PEA15, FAM171A1,
MEST, TM4SF1, GABRP, KRT8, CD79B, GOT1, HOXB2, MAN1A1, MFAP2, ASXL1, CDC16, MMP2, NETO2, RARRES2, ABCC4, EMP1, PENK, YES1, LRRN3, KRT20, NTRK2, CD38, MYO1B, MT1E, GNA13,
CFB, PPP2CB, COL3A1, GBA1LP, APOA2, TPBG, PTGER4, WLS, EFNA1, ZNF165, PAPSS2, ANXA11, CEACAM1, MYC, FKBP5, AHSG, INHBA, RND3, ID3, ANGPTL4, SGK1, COCH, EGR2, FRS2, CSNK2B,
SEC14L1, GPR37, STX4, SWAP70, BTBD3, PPFIBP2, LOX, SH3BGRL3, ADIRF, MT1M, S100A6, KCNJ16, FGB, MIR22HG, SLC67A1, TMEM14A, ADSL, WDR19, CDK2AP2, ANGPT1, VIL1, KHNYN, INPP1, HSPA1A, PGGHG,
RBMS3, LUM, PDK4, CIAO2B, ZNF22, PTPRN2, BEX1, NELFE, FN1, NAXD, CD151, MAP7, FXYD5, GBP2, SP100, RRAGC, MYOF, RNPS1, TAC1, RGS16, TAGLN, MAGED2, RGL2, C4BPB

Decreased expression (249):
CDCA4, HOPX, COPS7A, DEGS1, PCNA, LAMP5, LYZ, BLTP2, PLN, CLEC11A, PDZK1IP1, NKG7, FLNA, PTCH1, CCP110, CRIP2, KYNU, TMEM45A, AMMECR1, HELLS, CBR3, NVL, NFKBIE, AQP3, LST1,
DUSP5, CSTA, DNAJC12, LY6D, CALML5, AHNAK2, CENPE, CCL5, PRKCQ, DAAM1, LBH, F2R, CALD1, COL18A1, SLC24A3, LGALS1, SRC, PRKACB, NIBAN1, ALDH1A3, PBX1, SVIL, CASP10, PTPN13, ENO2,
CRIP1, UFM1, NPTXR, SQOR, LCN2, NR2F2, TGFBR3, TNFSF13B, IL7R, PTGES, TOB1, SLC5A6, ESR1, CLEC2B, SORD, PLEK, PF4, FABP7, CENPU, GPC1, S100A12, COL4A5, ABHD4, TNFAIP2, HBB,
PEG3, MRPL57, NRGN, EIF5, ITGA4, SHROOM2, TYROBP, AHSP, NELL2, RAB21, PRUNE2, CTSW, SIVA1, TMEM164, CLC, AKR7A2, GYPC, GNPTAB, DSG1, RFC2, TRIM16, UNG, HBD, NR0B1, OLFM1,
KRT2, VRK1, TLCD3A, KLHL9, PPBP, GZMK, ABHD6, HERC5, CSRP3, PROM1, RNASE3, TGFB1I1, RLIG1, PRG2, STOM, CARHSP1, NUP58, COL4A6, SERINC5, CD300A, SACS, SLC25A12, SCG5, LDOC1, PYCARD,
PKIG, COQ2, HSD11B1, GLRX5, DES, AK4, LMO2, TBC1D8, OSBPL8, P4HB, JCHAIN, NANOG, INSM1, STAT3, AIF1, ZBTB20, GPRASP1, GNAQ, MTA1, SLC47A1, SPINK5, KRR1, RNF11, MYBL1, CEP135,
CNPY3, LORICRIN, RCOR1, GATM, CREG1, PLXNC1, MATN2, DIO2, PPP3R1, CST6, NLGN4X, TACC1, CRISP3, KAZN, KRT1, GUCY2C, POLR1D, ADRB2, METRN, KAT2B, PPA2, SPARCL1, CD93, LYST, TOR3A,
PJA2, MYCL, GZMA, NPEPL1, HOXC6, VCL, OLFML2A, LGALS13, IFITM1, CHST1, POGLUT1, RNASE2, RASSF2, GUSBP3, TXNDC9, SLC23A2, VPS13A, GALNT3, RPL36, AMZ2, MTF2, VPS13C, ALDH3A1, HPRT1, INAVA,
ADGRG6, TNS3, TRIAP1, SLURP1, KLK8, H1-10, PRMT2IP, MCM6, COL6A2, TMED3, SLC27A2, CALML3, SPOCK2, TGM1, CD82, CYTH4, ERI2, BBX, SLC25A37, HSPA2, CYP4F3, CST7, ATP5MJ, MEIS1, CHRDL1,
ELOVL6, RPS17, NFE2L2, ARHGAP26, ITPRID2, TSNAX, PDLIM3, CBX7, MMP7, CERK, PRKCB, FCER1G, KRT10, CTSH, PDLIM2, TM9SF3, ZMAT3, TP63, FBXO28, CPVL, THOC7, ACTN1, DEPDC1B, SPCS3

Set: MAPK8
mitogen-activated protein kinase 8. The protein encoded by this gene is a member of the MAP kinase family. MAP kinases act as an integration point for multiple biochemical signals, and are involved in a wide variety of cellular processes such as proliferation, differentiation, transcription regulation and development. This kinase is activated by various cell stimuli, and targets specific transcription factors, and thus mediates immediate-early gene expression in response to cell stimuli. The activation of this kinase by tumor-necrosis factor alpha (TNF-alpha) is found to be required for TNF-alpha induced apoptosis. This kinase is also involved in UV radiation induced apoptosis, which is thought to be related to cytochrom c-mediated cell death pathway. Studies of the mouse counterpart of this gene suggested that this kinase play a key role in T cell proliferation, apoptosis and differentiation. Five alternatively spliced transcript variants encoding distinct isoforms have been reported. [provided by RefSeq, Jun 2013] (NCBI Entrez Gene Database, 5599)
Link: https://ncbi.nlm.nih.gov/gene/5599
